Gene set: Docosatrienoic-Acid
Species: Homo sapiens
Database: Enrichr library LINCS L1000 Chem Pert Consensus Sigs
Set type: genes differentially expressed after treatment with a drug or compound
Resource: https://maayanlab.cloud/sigcom-lincs/#/Download

Up-regulated or higher (243):
AASDHPPT, ABL1, ADAMDEC1, ADD3, ADGRL2, ADH5, AK4, ALDH1A1, ALDH2, ALG5, ANPEP, ANXA1, AP1S2, APOBEC3G, AUTS2, AXL, AZGP1, BDNF, BEX1, BTAF1, BTN2A2, CA2, CAPG, CAPZA2, CASP3,
CASP8, CCNA2, CCNH, CCR2, CD151, CD1E, CD2, CD58, CDC34, CDC42EP3, CDH2, CDK2AP1, CDKN1B, CETN2, CHEK1, CHI3L1, CNIH1, COL9A3, COXFA4, CRYAB, CTSS, CTSZ, CX3CL1, CYBRD1, CYTL1,
DBR1, DCK, DIXDC1, DLG3, DNAJB9, DOCK10, DOK5, DPYD, DRC9, DZIP1, EAPP, EDEM3, EHF, EIF3F, EIF4E2, EIF5, ELK3, EML4, EMX2, EVI2A, FAM13A, FAM171A1, FBXL7, FGF13, FGF2,
FGFR3, FHL1, FKBP14, FRG1, FTH1, FXYD5, FZD6, GABRE, GABRP, GALNT12, GLIPR1, GLUD1, GNAS, GOLT1B, GPR183, GPX1, GRIA2, GSTO1, GTF3A, GTPBP8, HAT1, HLA-DQA1, HMG20B, HMGB1, HMGB2,
HNRNPA1, HOXB2, HOXC10, ID1, ID4, INTS13, ITGA4, ITM2A, ITM2C, KCND3, KCNJ16, KCTD14, KCTD5, KIAA0753, KRT15, LARP6, LDHB, LGALS1, LGALS2, LMAN1, LRIF1, LRP12, LRP2, LTF, MAD2L1,
MAMLD1, MDFIC, MED21, MED28, MOB4, MPC2, MRPS2, MRPS30, MSN, MTA1, MTERF3, MTMR1, MYB, MYL6B, MYL9, NACC2, NANOG, NCK1, NFU1, NME4, NOC3L, NOL3, NPR3, NPY1R, NRN1,
NUPR1, OGT, OXA1L, OXR1, PAK1, PCBP2, PCLAF, PCNA, PCP4, PDE4A, PDGFC, PDLIM4, PDZK1, PDZK1IP1, PDZRN3, PFDN5, PIBF1, PKP4, PLAAT4, PLBD1, PLCB4, PLPP3, PNISR, PRKAR2B, PROM1,
PTX3, RAB11FIP2, RAC2, RAG1, RASSF4, RBM7, REG1A, RGS1, RHOBTB1, RMND1, RNH1, RPL10, RRP8, RSL24D1, RSRP1, SAMSN1, SAP30, SATB2, SCAMP1, SCD5, SELENOT, SFRP1, SIAH2, SLC16A4, SLC25A12,
SLC3A1, SLC4A4, SLC9D1, SMAD7, SMURF2, SNAPC3, SNRPB, SNX5, SOSTDC1, SOX11, SOX9, SP3, SPART, SPRY2, SRC, SRGN, SULF1, SYCP2, SYNGR3, TBC1D9, TEX30, TGIF1, THAP11, TIMM13, TLR3,
TMEM243, TMEM47, TNFAIP8, TNS1, TPM2, TRAF5, TRIM13, TSC22D1, TSEN2, TYMS, WBP11, YIPF5, ZBTB18, ZBTB35, ZFP36L2, ZNF22, ZNF532, ZNHIT3

Down-regulated or lower (248):
AADAC, ABCC8, ABHD3, ABLIM1, ACAT2, ADGRF5, AEBP1, AKR1B10, AKR1C1, AKR1C2, ALDH1A3, ALDH5A1, ALDOC, AMDHD2, AMMECR1, ANGPTL2, APOA1, AQP3, ARG1, ASS1, BCAM, BEX3, BIK, BMP7, BPHL,
C4BPA, CADM1, CALB1, CAST, CD19, CD55, CD79B, CD93, CDC20, CDH1, CEACAM5, CEACAM6, CFD, CHAC1, CHGB, CKM, CLDN7, CLEC2B, CLEC3B, CLGN, CLIC5, CLTB, COCH, COL18A1, COL3A1,
COL6A3, CORO1A, CP, CPE, CPT1A, CRABP1, CRCT1, CRELD2, CRISP3, CRISPLD2, CSRP1, CST6, CTSA, CTSL, CTSV, CXCL14, CYFIP2, CYP26B1, CYP51A1, DDX42, DEGS1, DLK1, DLX5, DNAJA3, DNAJC12,
DNMT3A, DSG1, DUSP5, ECM1, EEF1A2, EGR3, ENPP4, ERG, ESRP2, F13A1, F2RL1, F3, FABP5, FBXO11, FGF18, FGFBP1, FGG, FOXO1, FRZB, GALNT10, GCH1, GMDS, GPC3, GPRC5A, HAL,
HAUS2, HDAC6, HLA-B, HMGCS1, HOPX, HPGD, HPRT1, HSPA2, HSPA5, IFI27, IFI6, IFRD2, IGFBP2, IKZF1, IL1RN, INHBB, INHBE, INSM1, ISG15, ITGB4, ITPR3, JPT1, JUP, KCNS3, KIAA0040,
KLF5, KLK10, KMO, KRT1, KRT17, KRT19, KYNU, LAMC2, LAPTM4B, LPCAT1, LPP, LY6D, LYPD3, LYVE1, MAF, MAFB, MALL, MBOAT7, MGP, MMP10, MMP19, MPZL2, MSX1, MTCL1, MTUS1,
NEFM, NENF, NFATC3, NSG1, NVL, OSBPL10, OSR2, PCK2, PCSK1, PCSK1N, PDGFRA, PDGFRL, PDLIM5, PDPN, PEG10, PI3, PIEZO2, PIR, PLA2G2A, PON3, PPL, PPP3CA, PRG2, PRPH, PRTN3,
PTHLH, PTP4A3, RAB25, RGS16, RHOD, RNASE1, RNASET2, RNF167, ROBO1, RRAGD, RUNX1, S100A14, S100P, SCAND1, SCEL, SCG2, SCYL3, SDC1, SDF2L1, SELENOP, SERPINB5, SERPINC1, SERPINI1, SFN, SFRP4,
SFTPC, SGCE, SHROOM2, SLC12A2, SLC1A1, SLC25A1, SLC25A13, SLC2A5, SLC39A14, SLPI, SNAI2, SOBP, SPARCL1, SPEN, SPINK1, SPINK2, SPON2, SQLE, ST13, TACSTD2, TBXA2R, TCEA2, TCEAL2, TDO2, TENT5A,
TGFBR3, TGM3, TM4SF4, TM7SF2, TMEM100, TMEM45A, TNFRSF21, TNFSF4, TNNC1, TPD52, TSPAN8, TTR, TUBB2A, TUBB6, TUG1, UCP2, UPK1A, USP18, VNN1, WT1, WWC3, ZDHHC6, ZNF750
